3d MEX
Rattus norvegicus, Enrichr library TG GATES 2020

Set type: genes differentially expressed in rat or human cells and tissues after a compound
Resource: https://toxico.nibiohn.go.jp/english/

Genes (138):
- Eif4ebp3 (eukaryotic translation initiation factor 4E binding protein 3)
- Cyfip2 (cytoplasmic FMR1 interacting protein 2)
- Kcnk5 (potassium two pore domain channel subfamily K member 5)
- Mbp (myelin basic protein)
- Il1rn (interleukin 1 receptor antagonist)
- Klf9 (KLF transcription factor 9)
- Gpcpd1 (glycerophosphocholine phosphodiesterase 1)
- Cdca3 (cell division cycle associated 3)
- Klf13 (KLF transcription factor 13)
- Ccnb2 (cyclin B2)
- Jun (Jun proto-oncogene, AP-1 transcription factor subunit)
- Ablim3 (actin binding LIM protein family, member 3)
- L2hgdh (L-2-hydroxyglutarate dehydrogenase)
- Fmo3 (flavin containing dimethylaniline monoxygenase 3)
- Tmed3 (transmembrane p24 trafficking protein 3)
- Rtp3 (receptor (chemosensory) transporter protein 3)
- Nrbp2 (nuclear receptor binding protein 2)
- Nrip1 (nuclear receptor interacting protein 1)
- Ifi27l2a (interferon, alpha-inducible protein 27 like 2A)
- Kif20a (kinesin family member 20A)
- Cyp1a1 (cytochrome P450, family 1, subfamily a, polypeptide 1)
- Tdo2 (tryptophan 2,3-dioxygenase)
- Retreg1 (reticulophagy regulator 1)
- Adh1c (alcohol dehydrogenase 1C (class I), gamma polypeptide)
- Traf6 (TNF receptor associated factor 6)
- Pcdh18 (protocadherin 18)
- Nr1d2 (nuclear receptor subfamily 1, group D, member 2)
- Msh3 (mutS homolog 3)
- Dusp1 (dual specificity phosphatase 1)
- Dusp5 (dual specificity phosphatase 5)
- Tsku (tsukushi, small leucine rich proteoglycan)
- Proser2 (proline and serine rich 2)
- Arih1 (ariadne RBR E3 ubiquitin protein ligase 1)
- Kif20b (kinesin family member 20B)
- Usp2 (ubiquitin specific peptidase 2)
- Ppp1r10 (protein phosphatase 1, regulatory subunit 10)
- Rnf125 (ring finger protein 125)
- Cdc50b (cell division cycle 50 P4-ATPase accessory subunit B)
- Aurka (aurora kinase A)
- Tars3 (threonyl-tRNA synthetase 3)
- Gldc (glycine decarboxylase)
- Nusap1 (nucleolar and spindle associated protein 1)
- Ccnb1 (cyclin B1)
- Comp (cartilage oligomeric matrix protein)
- Acsm2 (acyl-CoA synthetase medium-chain family member 2)
- Mga (MAX dimerization protein MGA)
- Klf15 (KLF transcription factor 15)
- Tsc22d3 (TSC22 domain family, member 3)
- Fbxl17l1 (F-box and leucine-rich repeat protein 17 like 1)
- Nr0b2 (nuclear receptor subfamily 0, group B, member 2)
- Plk1 (polo-like kinase 1)
- Ube2c (ubiquitin-conjugating enzyme E2C)
- Uba5 (ubiquitin-like modifier activating enzyme 5)
- Slc25a25 (solute carrier family 25 member 25)
- Csnk1d (casein kinase 1, delta)
- Ip6k2 (inositol hexakisphosphate kinase 2)
- Hyls1 (HYLS1, centriolar and ciliogenesis associated)
- Cdc42ep4 (CDC42 effector protein 4)
- Cyp2j3 (cytochrome P450, family 2, subfamily j, polypeptide 3)
- Gata4 (GATA binding protein 4)
- Tmem38b (transmembrane protein 38B)
- Ccna2 (cyclin A2)
- Racgap1 (Rac GTPase-activating protein 1)
- ZFP750
- Top2a (DNA topoisomerase II alpha)
- Ell2 (elongation factor for RNA polymerase II 2)
- Tubb6 (tubulin, beta 6 class V)
- Klf3 (KLF transcription factor 3)
- Slc25a32 (solute carrier family 25 member 32)
- Lurap1l (leucine rich adaptor protein 1-like)
- Slc38a2 (solute carrier family 38, member 2)
- Phgdh (phosphoglycerate dehydrogenase)
- Coq10b (coenzyme Q10B)
- Prc1 (protein regulator of cytokinesis 1)
- Tmcc2 (transmembrane and coiled-coil domain family 2)
- Pptc7 (protein phosphatase targeting COQ7)
- Tm7sf2 (transmembrane 7 superfamily member 2)
- Lpin2 (lipin 2)
- Cstpp1 (centriolar satellite-associated tubulin polyglutamylase complex regulator 1)
- Slc22a8 (solute carrier family 22 member 8)
- Ddit4 (DNA-damage-inducible transcript 4)
- Nfe2l2 (NFE2 like bZIP transcription factor 2)
- Gpr146 (G protein-coupled receptor 146)
- Ets2 (ETS proto-oncogene 2, transcription factor)
- Pdp2 (pyruvate dehydrogenase phosphatase catalytic subunit 2)
- Por (cytochrome p450 oxidoreductase)
- Itga6 (integrin subunit alpha 6)
- Spring1 (SREBF pathway regulator in golgi 1)
- Ripk4 (receptor-interacting serine-threonine kinase 4)
- Ldaf1 (lipid droplet assembly factor 1)
- Wsb1 (WD repeat and SOCS box-containing 1)
- Avpr1a (arginine vasopressin receptor 1A)
- Rapgef5 (Rap guanine nucleotide exchange factor 5)
- Rgs16 (regulator of G-protein signaling 16)
- Zfp189 (zinc finger protein 189)
- Cyp1a2 (cytochrome P450, family 1, subfamily a, polypeptide 2)
- Sack1d (scaffolding CK1 anchoring protein D)
- Edem1 (ER degradation enhancing alpha-mannosidase like protein 1)
- Il6r (interleukin 6 receptor)
- Cyp17a1 (cytochrome P450, family 17, subfamily a, polypeptide 1)
- Sqle (squalene epoxidase)
- Raph1 (Ras association (RalGDS/AF-6) and pleckstrin homology domains 1)
- Tsc22d1 (TSC22 domain family, member 1)
- Rnd3 (Rho family GTPase 3)
- Elapor1 (endosome-lysosome associated apoptosis and autophagy regulator 1)
- Pfkfb1 (6-phosphofructo-2-kinase/fructose-2,6-biphosphatase 1)
- Pawr (pro-apoptotic WT1 regulator)
- Mknk2 (MAPK interacting serine/threonine kinase 2)
- Mfsd2a (MFSD2 lysolipid transporter A, lysophospholipid)
- Btg2 (BTG anti-proliferation factor 2)
- Dlgap5 (DLG associated protein 5)
- Zfp36l1 (zinc finger protein 36, C3H type-like 1)
- Cyp8b1 (cytochrome P450 family 8 subfamily B member 1)
- Tle1 (TLE family member 1, transcriptional corepressor)
- Fkbp5 (FKBP prolyl isomerase 5)
- Nupr1 (nuclear protein 1, transcriptional regulator)
- Chmp4c (charged multivesicular body protein 4C)
- Insig1 (insulin induced gene 1)
- Cyp4v3 (cytochrome P450, family 4, subfamily v, polypeptide 3)
- Sall1 (spalt-like transcription factor 1)
- Rprm (reprimo, TP53 dependent G2 arrest mediator homolog)
- Spc24 (SPC24 component of NDC80 kinetochore complex)
- Kifc2 (kinesin family member C2)
- Rdh5 (retinol dehydrogenase 5)
- Cyp4a8 (cytochrome P450, family 4, subfamily a, polypeptide 8)
- LOC100912167 (uncharacterized LOC100912167)
- Asns (asparagine synthetase (glutamine-hydrolyzing))
- Foxa3 (forkhead box A3)
- Sh3bgrl (SH3 domain binding glutamate rich protein like)
- ALDR5
- Crot (carnitine O-octanoyltransferase)
- Slc6a9 (solute carrier family 6 member 9)
- Zfp354a (zinc finger protein 354A)
- Casp4 (caspase 4)
- Zfyve1 (zinc finger FYVE-type containing 1)
- Ppp1r3b (protein phosphatase 1, regulatory subunit 3B)
- Nfil3 (nuclear factor, interleukin 3 regulated)
- Lpin1 (lipin 1)
